Organism: Mus musculus
Source: Enrichr library SysMyo Muscle Gene Sets
Set type: genes differentially expressed in disease samples or models against controls
Resource: http://sys-myo.rhcloud.com/

Down-regulated or lower (123):
0610040B10Rik, Loricrin, Acadsb, Actc1, Adipor2, Adprhl1, Aldh2, Ankrd9, Arrdc2, Arrdc3, Atosa, Atxn10, Bach1, Bdh1, C1qb, C1qc, Capn2, Cblb, Ccl6, Ccl9, Cd163, Cdc14a, Cebpb, Cebpd, Clk1,
Clu, Ctcf, Ctss, Cul5, Cxcl13, Cyb5a, Cyfip2, Cyp27a1, Ddt, Depp1, Dgat2, Dmkn, F13a1, Fam107a, Fcgr2b, Fcna, Fmo1, Fmo2, Fndc5, Foxo1, Fus, Gadd45a, Glul, Gmnn, Gns,
H19, Hspa2, Idh2, Inmt, Ip6k3, Irf2bp2, Irf2bpl, Itgb2, Ivd, Klf15, Klf9, Ldhb, Lgals3, Lmod2, Lpl, Malat1, Map2k3os, Mavs, Mettl5, Mmut, Mpeg1, Mrpl41, Mrpl46, Ms4a6b, Ms4a6d,
Mtif3, Mybph, Myl3, Mymk, Myog, Myoz2, Nfil3, Nnt, Noct, Npc2, Nudt18, Oxct1, Pank1, Parp4, Pdk4, Pdlim1, Pggt1b, Plac8, Plin3, Plin4, Plin5, Polr1c, Ppara, Prodh, Pttg1ip,
Rgp1, Rrm2, Sdc4, Selenbp1, Selenop, Serpina1c, Sesn1, Slc2a1, Slc43a3, Xdh, Tango2, Tfb1m, Tfcp2l1, Tmem140, Tpm3, Trim63, Twf2, Ucp3, Wbp1l, Yars2, Zbtb16, Zfp36l1, Zfyve21

Gene set: MGS826 Murine age20wk skel muscle high fat diet v WT E-BAIR-11
Study: E-BAIR-11
